Organism: Homo sapiens
Source: Enrichr library LINCS L1000 Chem Pert
Set type: genes differentially expressed after treatment with a drug or compound
Resource: https://clue.io/

Up-regulated or higher (156):
HFE, CH25H, PGM5, NTRK2, TAF1A, RRAGA, APOO, TGFB2, RPL13, ZNF821, G3BP2, EID1, SULT1E1, SGF29, SYT5, RAD50, ATXN10, XPO7, SUB1, DDX28, ARHGAP33, BTN2A2, ELF5, KCNQ2, GPR107,
DPM2, KIF5C, MPIG6B, ANXA4, CTBP1, ACSF2, NPAS1, MSX1, ITSN1, PRCP, NABP2, E2F3, TFDP2, KLHDC8A, ANKRD17, DYSF, ZNF83, HNF4G, AP2S1, ELAC2, ARHGAP28, NARS2, ADAM22, MACO1, CCND2,
BCKDK, ADCYAP1, CSNK1A1, DHX38, FRY, KCNF1, CEP104, GEMIN4, ZWINT, PTGES, IER3IP1, EED, PTMA, PHC1, SLC35A1, RNF19B, CGREF1, CTTN, KCNS3, TRAM2, PSMA2, SCAMP4, PRKAG2, OSGIN1, BCL6,
NRXN3, PLEKHA6, TG, SEC23A, HUNK, ZNF492, PTPRF, EVL, CFH, BCL10, EPB41L3, ZNF512B, ITGA2B, SYK, CENPF, AGO2, PPP2R5C, PRAMEF11, IDS, CA14, RAB3GAP1, HIGD2A, RPL23AP32, CCDC59, WASHC3,
EGF, PPP2R3B, C1QA, NR4A2, TPI1, PSORS1C2, MBNL1, PLPBP, TCP10L3, TBC1D1, RPL3, HGD, HAVCR1, POLR1C, NABP1, CNTNAP2, CELP, LHCGR, ZNF174, PRKX, CD8B, ATP5F1D, KLHL26, ARL6IP4, SAP30,
C6orf62, EXT1, BAHCC1, EHBP1, IL16, UTP14A, ZNF862, C11orf71, CASP10, ZNF91, OXSR1, PPIC, RBMS1, AHCYL2, DTNA, DHRS7, IDUA, SERPINA6, RAD51C, EPS8L1, KCND3, DCTD, CMC2, CYP46A1, FTSJ3,
KAT8, KANSL2, CD44, DDX18, LMCD1, NUSAP1

Down-regulated or lower (266):
GNB5, COX5A, CHD3, RBM15B, C6, NPY4R, DCAF7, AP3D1, HAND2, AKR1D1, COX8A, EGFR, APRT, TLR4, CALR, AKAP10, HESX1, BCLAF1, EIF1AX, CD86, CSNK2A1, NUS1P3, GPR65, CREBBP, ASF1A,
UFM1, MUC1, STXBP2, GGA2, ACSBG1, GET1, FAIM, RADX, TRIM2, AFM, MRPL12, PUM2, TP53BP1, H2BC8, IFT122, CEP135, ANGEL2, LINC00652, GZMK, CYB5B, GFI1, ALPK3, BRCA2, GABPB1-IT1, CALM3,
CD28, CTSH, GRN, BABAM2, CLTB, JMJD6, STIMATE, RAB3A, HBQ1, ELF4, ARHGAP33, AJAP1, CLEC5A, DST, BNC2, TMEM109, CEACAM6, CRY1, PLSCR1, ANK1, CREBL2, CBLL1, APOC4, ACYP2, DMAC2L,
CLN3, NT5DC2, CCL13, FAM174B, BLNK, GALR3, IL6, FAM222B, CROCCP3, BUB1, CDK13, CNTNAP1, FPGT, CENPC, MAPKAPK2, LYRM1, GSTZ1, PECR, CD4, FXR2, CSH1, DCK, ADAMTS2, ATP7A, ARHGAP11A,
CEACAM5, HLA-DRB6, NUP133, TMED10, BGN, FIS1, PMM2, CSTF1, ABHD6, ACAT1, HDGFL3, KIT, AKR1C1, AICDA, CCDC28B, EIF5A, CROCC, FH, OXSM, FOXJ1, ADO, DKC1, GPR18, FASTKD2, EEF1D,
BMP8B, DNAJC1, CYLD, SCARB1, ETHE1, ASAP3, FGFR1, HBB, CLEC7A, SNCA, ATP6V0A2, STX4, BLOC1S1, APOD, ATXN7L1, CPSF1, JUN, GJA8, ABCG1, DCUN1D4, DSP, FOXO4, CCT8L2, DAXX, B3GALT1,
GNG11, RAB27A, DCC, ARHGAP25, SUGCT, DLK2, ALG6, MNAT1, AGK, SLC75A1, EIF4A1, DDX3X, ELK4, ABCA2, RPAP1, CACNB1, CCHCR1, ABCB6, CALM1, EVA1B, HSD17B12, ERLIN2, NPEPL1, IL1A, CHKA,
ADAM20, IFT74, RETREG2, GOLGA7, UBE3B, EML3, SLF2, CYP4B1, PLS1, TSEN2, AKT3, SKIC2, HLF, GH1, EIF3M, IDH2, ABCC3, FN1, ARPP19, CALHM2, GGA1, CTAG2, FRMPD4, HFE, CHRDL1,
EFNA4, CEP97, DTNB, CAMK2B, CADM4, DSCR4, CREB1, CCDC33, FBXO11, GUSBP11, HEBP1, ACKR1, ARMC9, DNAJC22, CCDC25, RFX5, CD27, DOCK6, UTP25, ASGR2, CCZ1, APPBP2, SLC25A14, DYNC2LI1, CASP2,
COPB2, CHD7, LRRC41, CRYBB1, DCAF6, CD7, ATP2C1, CLASP2, HMGCS1, CASP3, CDH6, DICER1, GPC1, CSF2RA, FAS, BCAT2, BNIP3L, COL19A1, CLDN18, CCN2, RECK, GRID2, PIK3C2B, APIP, AHR,
CEP43, EMC8, CHIC2, DEK, PTGER4, CLEC4M, ADAM2, DAB2, TWF2, AP1M2, BLVRA, HLTF, CLXN, PRKACA, PIK3R4, CSPG4

Gene set: CPC002 HA1E 24H-cymarin-10.0
